Increased/decreased drug resistance in NALM-6, BI6727/Volasertib 12.5 nM
Homo sapiens, BioGRID ORCS

Hit genes with a negative score are significantly depleted in the presence of PLK1 inhibitor BI6727/Volasertib upon KO suggesting loss of the gene sensitizes cells to PLK1 inhibition|Hit genes with a positive score are significantly enriched in the presence of PLK1 inhibitor BI6727/Volasertib upon KO suggesting loss of the gene causes resistance to PLK1 inhibition

Cells: NALM-6 (Pre-B Acute Lymphoblastic Leukemia Cell Line)
Setup: Drug Exposure, 8 Days, BI6727/Volasertib 12.5 nM
Phenotype: response to chemicals
Library: Extended Knockout Library (EKO) (CRISPRn, knockout, Cas9)
Format: Pool, positive and negative selection
Genes scored: 19012
Analysis: RANKS
Hit criterion: Score.3 (FDR) < 0.05
Study: Normandin K (2023), PMID 37639469

Hits (23):
- KIF18A (kinesin family member 18A): RANKS score -4.59
- ACTR1A (actin related protein 1A): RANKS score -4.24
- SKA1 (spindle and kinetochore associated complex subunit 1): RANKS score -3.62
- DPH1 (diphthamide biosynthesis 1): RANKS score -3.28
- PRR14L (proline rich 14 like): RANKS score -3.11
- KIF15 (kinesin family member 15): RANKS score -3.08
- PDS5B (PDS5 cohesin associated factor B): RANKS score -2.99
- LCMT1 (leucine carboxyl methyltransferase 1): RANKS score -2.57
- CENPQ (centromere protein Q): RANKS score -2.41
- CCNB1 (cyclin B1): RANKS score -2.33
- ELAVL1 (ELAV like RNA binding protein 1): RANKS score -2.29
- UBE4B (ubiquitination factor E4B): RANKS score -2.22
- CENPB (centromere protein B): RANKS score -2.06
- ACTR1B (actin related protein 1B): RANKS score -2.02
- IVNS1ABP (influenza virus NS1A binding protein): RANKS score -1.93
- RALGAPB (Ral GTPase activating protein non-catalytic subunit beta): RANKS score -1.92
- RBM38 (RNA binding motif protein 38): RANKS score -1.92
- DDX39A (DExD-box helicase 39A): RANKS score -1.92
- CENPA (centromere protein A): RANKS score -1.81
- CENPU (centromere protein U): RANKS score -1.78
- DPH5 (diphthamide biosynthesis 5): RANKS score -1.5
- SIN3B (SIN3 transcription regulator family member B): RANKS score -1.34
- GCLC (glutamate-cysteine ligase catalytic subunit): RANKS score -0.48
